Set: CPC012 HT29 6H-BRD-K66381707-10.0
Species: Homo sapiens
Database: Enrichr library LINCS L1000 Chem Pert
Set type: genes differentially expressed after treatment with a drug or compound
Resource: https://clue.io/

Up-regulated or higher (11):
ORC1 ABCA1 FOXM1 NPHS2 NR0B1 CDHR1 AGRN NPHS1 CAMSAP1 EBNA1BP2 NR0B2

Down-regulated or lower (19):
- APEH (acylaminoacyl-peptide hydrolase)
- SOS2 (SOS Ras/Rho guanine nucleotide exchange factor 2)
- TICAM1 (TIR domain containing adaptor molecule 1)
- CDC14B (cell division cycle 14B)
- NPRL3 (NPR3 like, GATOR1 complex subunit)
- DR1 (down-regulator of transcription 1)
- MOG (myelin oligodendrocyte glycoprotein)
- ZSWIM1 (zinc finger SWIM-type containing 1)
- ITCH (itchy E3 ubiquitin protein ligase)
- APMAP (adipocyte plasma membrane associated protein)
- ASIC2 (acid sensing ion channel subunit 2)
- BMP15 (bone morphogenetic protein 15)
- ADCK2 (aarF domain containing kinase 2)
- ENPP1 (ectonucleotide pyrophosphatase/phosphodiesterase 1)
- ARIH2 (ariadne RBR E3 ubiquitin protein ligase 2)
- HLA-DRA (major histocompatibility complex, class II, DR alpha)
- ABL1 (ABL proto-oncogene 1, non-receptor tyrosine kinase)
- ACKR4 (atypical chemokine receptor 4)
- TMEM230 (transmembrane protein 230)
